# RP11-458D21.1-ASO_G0233396_07-DEGs (part 2 of 2)

Organism: Homo sapiens
Source: Enrichr library FANTOM6 lncRNA KD DEGs
Set type: genes differentially expressed after knockdown, knockout, mutation or overexpression of the named gene
Resource: https://fantom.gsc.riken.jp/6/

Down-regulated or lower, continued:
EXOC6B, TENM3, WDR74, KIAA1328, DHX33, POLR2D, NME7, MCPH1, EXOSC1, ZNF888, NIF3L1, SLIRP, RTEL1, CENPL, ATXN7L3B, MLLT10, PES1, SF3A1, SYTL4, FOXM1, ESCO2, RFC4, PLS1, HMGB1P5, GPATCH4,
CPSF3, SUGT1P3, CDC42BPB, DOCK5, CHAC2, MTR, RABGAP1, CKLF-CMTM1, WDPCP, HCG27, TNPO2, SYT14, FICD, MYO6, CKMT2-AS1, ACAD10, ADK, PRKG2, TRAIP, BARD1, HJURP, CDC14B, SUZ12, PMM1, ZNF787,
WDR62, PEX5, NOM1, ARPC5L, ZNF678, LIG1, NBAS, RCOR1, NSUN6, PEX13, TPM1, LOC100130283, RIMOC1, EEFSEC, LIN54, UTP20, PRTFDC1, NIP7, PTPN11, PUSL1, NUBPL, FAM241A, SAR1B, ERI3, FRYL,
INPP4A, PNPT1, TTBK2, CKAP5, TNS3, MDFIC, ARB2A, CKLF, MSRA, ZMYM6, POLR3K, GCN1, CDCA3, CALM3, NEK2, NSMCE4A, TOMM40, NT5C2, POU2F1, CCDC183-AS1, CEP70, WWC3, PTPN12, PAK1IP1, BIRC5,
BCCIP, LINC00856, SFXN4, MALT1, AKT2, SCFD2, MRPL17, JADE1, HOMER3, DRG1, SLF1, MRTFA, PROSER3, TYW3, SEC24C, NOC2L, MKI67, TTF2, MAK16, TRAPPC10, HPF1, NUP62, WDR5B, C8orf76, NDC1,
RNF5, PPIF, MNAT1, MED10, MTHFD1, PDCD7, ING3, NIFK, GLYATL2, DCAF16, EPN2, MRPL51, SRRM1, LMO7, SRRT, ANP32A, ZNF141, NUP214, CCDC15, UBL7-DT, UEVLD, RPL18AP6, LOC100288637, ITGB3BP, EXOSC6,
SARNP, WASL, ZNF680, HSPE1-MOB4, SLBP, KLF12, MON2, RAB27A, NT5DC4, PDSS1, UNC13B, NBEAL2, TRAM2, SGIP1, RPS6KC1, CCNE2, WAPL, SEPTIN9, ZNF215, PARD3B, ALKBH1, CCDC138, HAUS6, QRICH1, LRRC42,
NFYA, GEMIN5, NEMP2-DT, SPOP, CHID1, CNTRL, COX20, RAB28, PALB2, MEPCE, SCMH1, PPP2R3B, CDC25B, SLC12A2-DT, IQCC, MBD5, HAT1, PABPC1, TEKT4P2, PCNT, PRR16, UBR7, MROH8, UTP18, SNRPD1,
PPAT, KRTAP2-3, ZGRF1, STK40, CEP97, ABCB7, COMMD4, PSIP1, SEH1L, PRKDC, RECQL4, SRSF2, ZNF26, RNASEH1, COL8A1, CMSS1, RPA1, THOC1, LINC02018, KLC1, PPP6R3, HIRIP3, CGAS, FANCL, PSRC1,
SMYD3, GRK3, HSPA14, CDC7, CLIP4, SATB2, TTK, PNN, SUCLA2, LOC107984974, GALNT10, SERBP1, H2AC20, TUBA1B, ETFA, MAD2L2, NXN, MRPL15, CASP6, TIMM10, BOLA2B, NHLRC2, YEATS2, AURKB, CSDE1,
CDC73, UQCC1, SAFB, KIF4B, CRLF3, ZDHHC14, NDC80, SNHG31, SYNJ1, TELO2, TRA2A, DHX29, HNRNPU, H2BC16P, CPED1, LINC00517, ADHFE1, TENT5B, H1-10, WDCP, H3C13, VPS8, PSMC1, TMEM79, MBNL1,
SLMAP, MED22, ASH1L, AP1M1, UBE2G1, POLE, LPP-AS2, FOSL1, G3BP1, CEP43, POLA2, RBM14-RBM4, TFAM, PRPS1, LINC01775, ATG3, SMARCA1, SUPT3H, NUDT3, BACE2, SDCCAG8, SNAP29, EIF5A, TANGO6, HADH,
EIF4A1, TDG, SRFBP1, PSCA, BAZ1A, NOC3L, NAA15, SLC19A1, WDR77, LRCH1, TEX9, C2CD3, ABT1, FUBP1, GPBP1, LIMS3, NEMP1, ADAMTS7P4, TPX2, CHAF1B, NSUN5P1, HAUS3, BAZ1B, NALF1, RGMB,
LONP2, FRA10AC1, FANCA, UBE2N, NAB2, FANCB, OSBPL6, ZNF418, IFT25, ARMC8, TIGD5, ST7-AS1, NUP88, ZNF264, PSMG1, GRWD1, NUAK2, VCF2, C10orf143, MCTS2, SNRNP200, ADGRA3, PCBP1, ARHGAP19-SLIT1, BRCA1,
FNDC3B, HEATR1, REPS1, SLC25A17, SLC25A32, TARDBP, CCNF, DAAM1, HNRNPD, MCUB, PTPRG, C1orf21, TPM3, PKN2, SAP130, SUMO3, NOP58, CDK4, EPS15L1, RRS1, NCBP2AS2, STX8, USP34, OXCT1, RERE,
NRGN, CEP57, MLPH, DOCK11, FAM199X, RPS2P32, PARP1, RNU4-1, AGK, DAXX, DUSP7, PAQR4, TSN, DAG1, POLD2, WDR27, FHL1, INIP, AMBRA1, USP1, EBNA1BP2, NTN4, RPS26P31, CKAP2, SNAP25,
NPHP1, SCHIP1, PLAGL1, MDC1, MAGOH, C10orf88B, UBTF, MND1, BID, PHF8, CCT5, H2BC19P, EEA1, CEP89, KIFC1, CENPC, ORC5, MAPKAP1, RAMAC, TLCD3A, CCNB2, C19orf48P, GABPB2, MIR4479, SPEG,
TFDP1, PRRC2A, SMARCC1, GMEB2, SNORD42B, DGCR8, ELP2, CENPU, RAN, RARS1, AK6, PFN2, USP31, RAD23A, ADNP2, ATL2, UGT8, TMEM131, MIS18BP1, ACTL6A, GART, DIAPH3, VEPH1, BRIP1, CYB5B,
TIAL1, INVS, NUP35, VTA1, ZBTB9, PFKFB4, DNM1L, MSI2, PPP2R1B, OTUD3, CLDND1, SNORA57, DIAPH2, PUS1, CDH11, NEGR1, KPTN, CATSPERT, KHDRBS3, IL4I1, AKNAD1, MYB, NAA16, DCTN1, SF1,
MYBL2, UBE2E2, PCCA, DOCK7, ACAA2, UCHL3, TFPI, RUBCN, MED30, WSB2, ANOS1, APOLD1, TRMT61A, ASF1B, RHOT2, RFC2, SIPA1L3, LOC728554, MAP4K3, NTNG1, CSNK2A1, CAPG, CTNNAL1, PIGL, PTPRM,
STAU2, RRP7A, CBX5, AKAP11, RABGAP1L, HNRNPAB, GBF1, STX18, ZNF473, CHERP, PEX2, CENPM, SMU1, TOMM70, ENO1, CBX1, ZNF852, AK2, DGKE, C19orf47, SNRNP35, IPO11-LRRC70, EXO1, MEA1, POLR2G,
HSDL2, SNHG21, MIR3143, SDCBP2-AS1, PMF1, TCP11L1, CASP2, CEP41, H2AC21, KIF2C, LRRC59, IAH1, SNAPC3, PYGL, DKC1, ADAMTSL1, LIN52, CENPX, ACO2, PPAN-P2RY11, DLGAP5, TOMM7, FAXC, RNVU1-15, ACSF3,
H2BC15, PSMD13, DDX46, RNU5D-1, CDKN3, LMNB2, THRAP3, TUBB, TRA2B, UQCC2, CNRIP1, CEP152, TGOLN2, RASSF1, TTI1, ERLIN1, SENP2, LINC00452, RANBP6, PKD2, FAM111A, RACGAP1, IL11RA, CRYBG1, DLGAP4,
PTGER2, SLC38A11, MKKS, GPR137C, ZNF724, LRRC51, H1-2, LNPEP, FIGNL1, LOC122539212, ZDHHC18, SMG6, SON, PSMA3, KCNMA1, MCM8, SFPQ, MCM3AP, ZNG1B, CHTF18, NPTN, PLOD2, CEP295, COG5, CDKN2B-AS1,
DBF4, BORA, RAD51C, PPIG, CAP2, FKBP5, BDNF, GNAQ, ZNF695, MRPS25, NEXN, ZNF496, MIMS1, SCRN1, CBL, NIPBL, CDK12, NSD2, CENPS-CORT, ARF6, EVA1A, SAFB2, HNRNPUL1, ATL1, APAF1,
GCFC2, NR2F1-AS1, L3MBTL2, MTMR3, SLC25A21, SLAIN2, MIR924HG, NEIL3, KEAP1, PRPS2, EXT1, NUMA1, REXO4, DHX37, AIG1, UACA, CRYZL2P, ANKMY2, UBIAD1, SNRNP40, PLEKHA6, RTEL1-TNFRSF6B, NUDCD1, FANCM, PPP1R11,
POC5, SMC5, LRP6, TMEM65, CHMP1A, MAPK1IP1L, STMN1, GPATCH2, CCHCR1, WEE1, SRRM5, RNASEH2C, PDGFC, METTL1, SKP2, UTP23, DARS2, LRR1, CEP350, SLC25A24, GPALPP1, NTM, RBBP4, WASF2, RRP15,
DNAJC6, SLC30A9, IFRD2, BBIP1, PLEKHA2, LTN1, NDUFA9, HACE1, PPP2R5E, CACNA2D1, TCOF1, XRN1, TSHZ3, TACC2, CLMP, BRCA2, BICD1, SH2D4A, PLK4, RCC1, CAV1, DCUN1D4, DNAJC2, TLK1, GLIS3,
CEP85L, GPR180, SCPEP1, TK1, TIMM10B, RNF216P1, SFXN1, KLHL27, EMC6, AR, RNLS, WDR47, SHCBP1, ZNF638, RPL39L, CLEC16A, BMPER, CRPPA, JAK1, AFDN, CEP164, DLL4, UVRAG, PHF20, EEF1AKMT2,
TTC7B, FAM53A, UBA6, DBF4B, PRP4K, CYB5R5, CDK2, UTP15, EHBP1, NUF2, MMS22L, MIR4527HG, C1orf35, PITPNB, ATAD3B, CKS2, KBTBD2, ARHGAP18, ING2, SPATS2, BIRC2, MNS1, KDM3B, ZNF347, SLC20A1,
MMP16, PAAF1, VPS9D1-AS1, CNNM2, CENPT, ZNF346, H4C3, CDCA7L, SREK1, PRR12, SPRYD4, SLC25A25, TMEM237, POLR3B, HIPK2, ATG5, WDR25, PIP4K2A, H2BC12L, TSR2, SMAP2, GON4L, GFPT1, SNU13, FBXO48,
L2HGDH, APOM, MTMR9, MKLN1, MIX23, XTBD1, DCLK2, GPAT4, SRCAP, SLC20A2, PIGM, ZZZ3, YLPM1, PRC1, COQ3, TTLL11, ASPH, RNVU1-21, FTO, ARHGEF17, SRP9, PTPRK, MRPL46, DST, RAD51,
RBL1, MRPS12, TUBGCP3, COP1, PSMD14, SPECC1L-ADORA2A, UTP11, POLD1, CCDC50, TTL, HIC1, CSKMT, CEP78, KLHL25, NAA25, MAP2K5, UPF2, POLR1E, ALG8, MGME1, SMCHD1, SNX8, SMTN, OIP5, ZNF718,
CDK5RAP2, SAMD4B, ZNF845, EMG1, ERVK3-1, H3-7, MTMR4, DUSP12, OPA1, CYCS, SNHG10, JSRP1, CLUH, ARL3, YWHAB, RASAL2, COL4A5, RMI1, C12orf43, EHD4, DNAL1, SLC25A40, H4C11, KIRREL3, DRC8,
RNGTT, UAP1, LINC02202, ERI1, VAV2, SH3RF3, CEP112, TRIP13, KIF20A, POLR2I, XRCC2, CHEK1, H3C12, HNRNPH1, METRNL, SNHG26, PSMG3, GXYLT1, DEPDC4, CLCC1, CDCA4, SEPHS1, NAF1, UBAP2, TASP1,
CENPQ, FOXK1, RRP12, CELF2, CHD1, ILF3-DT, FAM20B, JPX, NOP2, TAF5L, TBCK, RRAGB, RTTN, TCF4, PPRC1, HEATR3, NUP58, GNB1, CCDC137, FMNL2, RAB7A, RPRD1B, UCK1, CCDC93, ZNF8-ERVK3-1,
RPP30, ALKBH8, STAG1, RPA3, INO80, ZNF814, PAIP2, PCGF6, PRIM2, RANGAP1, IGF2BP3, ENTPD5, AGPAT5, BANF1, HSPA8, RIN3, H2BC4, TROAP, TMEM201, COMMD1, STS, INCENP, MPHOSPH9, TOP3A, TIMM50,
PSMD11, LRP8, EED, SOCS1, MPV17L, RBM19, MICU1, NPAS2, APLP2, VKORC1L1, DNAJA1, SLC7A1, MYH10, PMAIP1, TUBG1, RBM4, MTMR1, CCNB1, ATP10A, ORC1, DCAF1, RBM14, PCID2, SLIT2, CRY1,
ZNF200, DDX56, RNF38, CBX2, STXBP4, LHFPL2, PMS1, PEX14, ZWINT, GPN1, NUDT21, NAP1L4, RSRC1, KAZN, TCF3, TUBGCP4, RFX2, CBX4, CTDSPL2, NFASC, QSOX2, TAFA5, RTF1, UBB, FANCI,
DNAJC9-AS1, NEDD1, SRSF7, COA3, TUBB6, DPH3, CCT4, GEMIN8, HLCS, FOXJ3, MARCHF4, MRTO4, SLC8A1, CDKN2AIP, HPCAL1, RGS20, ZNF93, MIPEP, ANKRD17, LRBA, GAPVD1, UBE2V2, RGS4, CSTF3, ZNF100,
IPO4, ADAMTS6, ACYP1, ADORA2B, CDKN2A, LOC124904154, CEP63, TONSL, NCAM1, GEN1, KLHL15, LOXL1-AS1, PARN, PLCB4, HCFC1, SPSB1, SURF6, NAA50, SPIDR, PRDM15, ETV4, KIFAP3, ADAT1, CSMD2, CDC14A,
ABLIM3, DDX3X, STK26, SLC7A14, HDGF, HDAC8, NUP93, AHI1, CCNJL, GGCT, ZNF574, DENND1B, NCS1, GRK6, MRPL14, UBE2M, TRMT2A, GTPBP4, E2F8, EIF2B3, HTT, DHRS12, SNRPC, EMSY, CSE1L,
ZC3H13, LOC105376156, CDKAL1, AGFG1, SMC2, HNRNPR, ELAVL1, NF1, TMPO, PBK, CPAP, TRRAP, SGMS2, UBE2G2, PRIM1, TMLHE, PER2, C21orf58, DDX47, PTX3, ZNF92, ZNF484, FN3KRP, RBFA, ECSIT,
SLC2A13, TRMT6, EXOC4, RASSF3, NACC1, H2BP1, PDCL3, ZNF273, RSBN1L, BLM, ARL6IP1, ERICH6-AS1, U2AF2, E2F3, XRRA1, POLDIP3, E2F1, CDH4, C5orf34, ARSJ, PTK2, CIP2A, TEX10, NUP50, HELLS,
ZFR, TPR, ERF, THOP1, UBTD1, WDR90, KCNE4, OSBPL3, CHD1L, RAB3B, RBAK-RBAKDN, HMGB2, DCTPP1, PANK1, R3HDM1, ZBTB2, H2BC18, MAFF, EGLN2, KIDINS220, TAF5, TIMM17A, TULP4, MIDEAS, SENP3,
PPP2R3A, CDCA5, SMARCD1, ARHGEF10, BCKDHB, SLC10A7, LMBR1, ZNF607, UBQLN1, SNHG1, PRORP, ZNF300, SOX11, RBBP7, FAAP24, MPLKIP, SRM, RIMKLB, VMA21, LBR, KHDC1, ZNF136, TMPO-AS1, ERP44, CUEDC2,
STK39, CXCL1, SS18L2, URB1, CNN2, MCM4, CDC123, TIMELESS, TIMM21, KIF18A, RNF34, RBM15, ZNF256, EIF3H, CPSF6, SRSF10, MYBL1, NCEH1, NOL11, PUM3, PTGES3, EXOG, MZT1, KDM6A, CCP110,
SLCO4A1, PHC3, TBC1D10B, SEC63, RTCB, CMC2, CAMK2D, SYNCRIP, UCK2, H3-3B, SETD5, CDC25C, CENPO, EPB41L2, GTSE1, NAALADL2, ZNF236, RNF181, PFAS, FERRY3, SART1, FAM110A, CNOT10, ASAP1, COA7,
KIAA0319L, CCDC86, CHRAC1, UMAD1, NFATC2IP, MAP2K4, VEZT, ING5, ARHGAP19, GPHN, GNB1L, MAP3K20, DHX34, ZNF850, XPO4, RIF1, COL6A3, WRAP53, PPP1R12A, HAUS1, HPRT1, NSUN2, MRPL12, HAUS5, CLASRP,
OGFOD1, KMT5A, ZNF771, F3, NUSAP1, UBALD2, H1-5, KIF16B, DDX39A, PTPN14, PRIMPOL, CCDC18, ZRANB2, XPO1, ZNF682, H2BC11, NOL6, TMEM116, BOLA1, VAPB, DMXL1, HNRNPA2B1, B3GALNT2, WDR53, KIF13A,
SLC25A33, MCM6, ADAMTS12, RNF149, SPDL1, DTL, ATF7, ENOPH1, GPN2, UXS1, SPEN, ZNF142, TRAPPC8, ZNF180, SSR3, RRP9, NLGN1, SENP1, RBBP6, DAZAP1, TOPBP1, ZPR1, H4C8, ECHDC1, DMC1,
DUT, COA4, RNF26, ANO4, GALNT7, CRIM1, KNTC1, ASPM, FAM171A1, RFC5, HNRNPC, TRAF2, APBB3, NUCKS1, RTKN2, SLC9A8, RAD54L, MOK, MOSMO, UBXN2A, PAFAH1B1, SLC38A1, PSMD12, CXCL8, PGS1,
MOB4, MET, DCAF15, EIF4E, ATXN7L1, CENPN, GOLIM4, MACIR, AGO3, PRKCE, ME3, FKBPL, LOC105372522, POLE2, FGF2, SH3PXD2B, SPECC1L, PPIP5K2, TBL3, DSN1, IPO9-AS1, ARHGAP24, NUP153, FIRRM, GNG5,
NEMP2, WDR41, PACSIN3, RNF25, LMBRD2, SPC25, CEP20, FITM2, OBI1, PPA2, STAG3L1, SPRY4-AS1, TACC1, TRERF1, GPATCH2L, CDK1, PDS5B, HRH1, ZNF433-AS1, RPE, CNOT2, PI4K2B, FENDRR, ORC4, MAP3K14,
CEP57L1, EMC9, KIF20B, SNRPB, UGCG, PNO1, RIPK1, TMEM71, KDM2B, FAR2, UBE2C, LOC124902718, ZNF85, CCDC82, ATAD2, CWF19L2, COPS5, DNAJC8, CYTOR, GPRIN1, PAICS, LINC00673, ACOT11, PREX1, MAGI2,
HARS1, ALG10, CASP8AP2, TMEM138, CNTLN, SMC4, ADPGK, ARID1A, FILIP1, NFIC, KIF4A, PITHD1, ACVR2A, ULK4, HYLS1, EXOSC8, ZNF22, SPINDOC, TUBB4B, RNU5D-2P, PIK3R4, DMXL2, TRIM44, MAP1B, KCNQ5,
MAD2L1, CHD9, TCF19, MIR4767, BBX, ST6GALNAC5, NRP1, TIMCC, HMGB3P6, TAF1A, SUV39H2, CPSF7, UBE4B, RAD18, CEP128, CHMP6, GNG12, GSTCD, RPS26, DERL1, CDCA8, LRIG1, MITF, CBX3, ZNF569,
SLC25A51, CHCHD6, SGO1, SLC25A10, TAF2, DDX39B, RIC8B, NR2C2AP, HAUS8, NR2C2, HMGA2, ARHGEF39, SMAD3, GNL3L, PIN1, PRMT5, ME1, KIF18B, ARMC6, DLEU2, RAD51AP1, PDPK1, ANKIB1, WBP11, E2F4,
FTSJ3, FBN1, MELK, LSM4, NHP2, FBLN7, MICU3, PIEZO2, TIPIN, PWWP2A, TMA16, C4orf46, H2BC21, TNIK, RTL10, SYMPK, SMYD4, SUPT16H, TWNK, C1orf174, ZNRD2, ZNF736, ZNF321P, SACS, ZNF90,
HYPK, DROSHA, CARS1, WDR33, MRM2, SUV39H1, NUP98, NXF1, SF3B3, LOC100130207, DPH2, FZR1, GIGYF2, WDR46, HMBS, MAGI2-AS3, BDP1, GINS1, ERCC6L, RIC8A, MTCL3, EXOC6, IQGAP3, ERAL1, DRAP1,
EXOSC9, TAF6L, DPY30, STIL, CENPS, DNAJC11, SDC2, FGF5, ZDHHC21, EAF1, SNHG15, TUT4, IFT88, ZNF597, UTP4, ZNF395, EXOSC3, SACK1D, SBF1, TSSC2, NUP107, TMEM131L, SSRP1, HSP90AA1, CEP55,
TTLL7, MTCL2, PHACTR2, HS2ST1, RMDN3, PLSCR4, NOLC1, HS3ST3A1, RNF4, RBM25, QTMAN, MFN1, C1QBP, TIMM8A, RPAIN, SERAC1, FAM133B, CLIC1, SKA2, MID1, ZNF554, NCAPG, MCM3, RARS2, ZNF407-AS1,
GPSM2, LYAR, CENPW, HNRNPL, SP4, UMPS, CCND1, MTFP1, ODF2, SLC16A7, SHANK2, STPG1, MAP3K5, PLCG1, ADD3, GAB2, H3C15, RHBDD1, PRMT1, GNL2, RPAP3, CNOT9, BCAT2, H2AC13, HNRNPA3,
GLI3, SCLY, G2E3, SKA1, JPT2, PARD6G-AS1, GEMIN6, ABI2, LOC100996437, L3HYPDH, ANGPT1, TNFRSF11B, ZIK1, LOC122526782, CCDC144BP, INTS6, RFX8, EIF1AD, ZKSCAN5, BTF3L4, TRIM24, SRPK2, LINC01572, DDI2, NUDC,
COX10-DT, DERA, SPAG5, PLXND1, LUC7L2, CD44, USP37, EGR1, SAE1, OSBPL8, ACTR3, MBD3, PARP2, SLC9A3-OT1, RAPGEF6, IL1RAP, ZYG11A, EXOC5, NPEPPS, WDR12, PANK2, PTBP1, CLPB, TEDC1, MRTFB,
FMC1-LUC7L2, H2BC12, ATAD5, ACAP2, C9orf40, SSU72, CSNK1A1, USP39, UBE2T, NXT1, TMEM168, SIN3A, RBM28, RFC1, SRBD1, RNU4ATAC, TICRR, DRAM2, AVEN, KCTD5, KIF11, PDCD11, CHEK2, NECTIN3, KIT,
MAMLD1, FAF1, LOC100996842, TMEM11, GUCY1A2, PUF60, ATF2, ELOVL2, ZSWIM9, IMP3, GALNT11, MIS18A, MRPL53, DHODH, QTRT2, CUL5, TENM4, MANEA, TUBA4A, ZNF121, TTC31, PRKCA, H2AZ1, MRE11, APOBEC3B,
CDKN2D, KANTR, SGTA, HMCES, TOM1, NTMT1, SLC5A6, PSMC3, HILPDA, FBXW2, CHCHD1, NCAPD3, TAF4, DDB2, THAP10, H1-4, PLEKHM3, PLAU, MCM2, CCDC34, EIF4G3, ZBTB17, JADE2, R3HDM2, TRIM32,
EID2B, PLEKHA3, RFXANK, ANP32E, MTF2, MRPS18C, CDK6, NKAPD1, MRPS34, MRPL4, ZNF516, POLR3G, ATE1, AMPH, PRPF8, KHSRP, PRELID1, VRK1, GRK5, RAD54B, TTC27, CFAP44, ERRFI1, NME1, TPM3P9,
G3BP2, RAP1GDS1, OGG1, ARHGAP42, PARK7, COA1, HNRNPA1, B4GALT2, LCMT2, TIMM22, IMMP1L, UBE2D2, RBMX, EIF5B, TBC1D1, SNRPA1, QSER1, ZNF148, PHACTR1, ILF3, DHCR7, ATF5, ANKH, LINC01590, TEFM,
NLGN4Y, AURKA, KMT5B, PKMYT1, ZEB1, COX10, PPP2R2A, MSH2, BCL2L12, MLH1, CDCA2, ZNF714, FBXO36, USP10, NUP205, IMPDH2, ANLN, BPTF, SAP30BP, CWC27, TAF6, MYBBP1A, H2AX, SNX24, RGS17,
GPT2, ARMH3, DYNC2I2, NACC2, CLCN5, MIPOL1, NKRF, ROR1, ANAPC7, CSPP1, TCHP, KLHDC4, SHTN1, MTBP, CDT1, KIF15, ZNF367, ATAD3A, MSH6, RAD51B, POC1A, ZNF548, PITPNA-AS1, CBFB, MSH5,
CABLES2, DHPS, CASP3, IPO9, PPAN, COPS6, EFCAB14, CDC45, TTC7A, TBCEL, KIZ, GINS2, RASGRP3, DDIAS, NDUFA12, RRP8, TSPYL4, NUP188, IFT56, EXOSC2, ZC3H18, CCSAP, WNT5B, ALCAM, NAV2,
SMC1A, ZNF749, NSL1, SGO2, CIT, PSMC3IP, FNIP1, TOX2, SHB, CCDST, CEP85, CDKN2C, CAMK4, DEPDC1B, MSH5-SAPCD1, UCHL5, DHTKD1, PDSS2, ZCCHC4, ELP6, ZNF431, TRHDE, XRCC4, PAK4, SEL1L,
VPS29, EP400, SF3A3, TTLL12, TSEN2, URB2, CKAP2L, MTERF3, MAP4K2, OSBPL5, MIR155HG, ZC3H14, HACD1, CBLB, LSM6, NDOR1, CDC27, BZW2, THOC2, TDP1, BNC2, DMAC1, RANGRF, MB21D2, CAPN15,
BRME1, SNRPD3, CDK5RAP1, RIBC2, SNX14, KIAA1586, ZNHIT2, SYDE1, MTREX, KPNB1, ITCH, HSPBP1, AHDC1, PRR11, ZNF530, NUP160, SMARCA4, PTTG1IP, CFLAR, PHF21A, OTUD6B, RBBP8, KIAA0825, TFB2M, PRMT7,
SMIM12, CKS1B, TMEM223, NAT10, LSM3, CENPI, MXD3, TREX1, WAC, DFFA, DENND4C, TRPC4, RFC3, MAD1L1, PDAP1, DNM3, TRIM28, CCDC150, SOCS4, VASP, NID1, UBE2S, ZSCAN22, RPSAP52, SP2,
EIF2S1, GMPPB, ZNF492, GIHCG, PRADC1, ZNF732, DCLRE1B, BEND3, ZFHX3-AS1, WWC2, CCDC92, POFUT1, HNRNPH3, RNF138, RANBP1, NCAPH2, NCBP1, XRCC5, CPT1C, GEMIN4, DNAJC13, INTS7, RFX3, CPPED1, LDLRAD3,
BCL7B, MRPL50, KAT7, DTYMK, TCEA1, EEF1E1, PFKP, BLTP3B, SAP30, SPATA33, MAP3K4, SRR, PHF6, AIRIM, PLCXD3, UBA2, MIS12, B4GALT6, RNF24, FBXO5, DHFR, CNOT11, SCML2, TEX30, SRSF1,
POLR1G, CNOT6, SPOUT1, SRP72, VAC14, SLC35D4, COG4, LETM1, ALYREF, RAB3GAP1, ZNF519, SF3B4, SRSF3, PCBP2, DERL2, ANKS3, UBE2E3, HAVCR2, RPA2, SLC25A22, NMT2, ZNF790-AS1, ZWILCH, XPO7, PHF23,
SUGT1, COL5A2, GFER, CAB39, KCNAB3, ZNF250, GJC1, URI1, STK32B, PHF19, ARL6IP6, NUP43, CACTIN, PABIR2, TLNRD1, ZNF675, C1orf159, POC1B, PIGK, GIPC2, ANKRD13A, SPICE1, GPD2, PLK1, SSBP1,
DZIP3, DDA1, VPS39, KATNAL1, FGF1, POC1B-GALNT4, CTNNBL1, ANKRD12, FBXO43, RALB, RAD21, TCTN2, PCDHGA12, C3orf38, AKT1, SIPA1L1, RRP1, XPO5, ARL17A, COPRS, TMSB15A, MICALL1, COTL1, ARID4B, PBRM1,
ZNF726, ZNF587B, SET, MARK3, H2AC25, METAP1, FANCD2, CENPK, MRPS16, GALE, PUDP, C5, PARPBP, MYCBP, KCTD9, PRPF39, MIB1, SNHG3, API5, PRC1-AS1, TMX4, SPPL3, ABCE1, INTS11, DANT2,
TPTEP1, RANBP3-DT, RNF157, ERCC6L2, SRSF9, SYTL2, LMNB1-DT, EXOC2, KRABD1, MIR762HG, SPAST, RNASEH2A, AIFM2, CDC42BPA, U2AF1, RNF126, MRPL24, XRCC3, ABL1, MCM10, IFT74, DONSON, HAS2, WDR4, INTS4,
SEC23IP, ADNP, C18orf54, VTI1A, WWTR1, PUS7, H2AZ2, DHX15, PARP11, EPG5, TUBBP1, TCP1, ASXL1, SYNE2, PASK, MIR4435-2HG, PHIP, THOC3, MDN1, PICALM, CCDC88A, ZMYM1, KPNA2, ALMS1, HIPK3,
THADA, NANP, TBC1D15, PRDX1, TTC28, AKT3, XPO6, ZRANB3, PPIH, E2F2, MEMO1, SAPCD2, TACC3, YY1AP1, TRIM59-IFT80, H4C16, NOP16, TOMM5, MTMR6, EIF2B1, APTX, S100PBP, ATRIP-TREX1, GINS3, ALG13,
PAPOLA, MEIS2, PIGU, DNA2, DPYD, H2BC26, TRPC1, GABPB1, RRP7BP, FHOD3, FARP1, NCAPH, DOCK1, MAGI3, ZRSR2, OPCML, MEX3D, TRAPPC11, ILF2, NUFIP1, TSEN54, STRAP, HSF1, CSTF1, KIF23,
PDF, RPUSD2, NME1-NME2, HYCC1, CEP83, FGFRL1, LSM14A, ZNF232-AS1, DEK, KANK2, TYMS, MIR4444-2, PWP2, PHF5A, CDC25A, SNRNP70, CTDSPL, COA6, GALNT4, AFAP1L1, TEAD4, PHF12, ZNF730, DNAJC9, ABHD11,
PTPN3, MTHFD2L, MIR301B, LARP4B, SLC66A1, LPP, NET1, POP7, CMAHP, NUP54, ACD, CCDC77, TBC1D4, CCNA2, COPS3, CCNE1, RRAS2, RMI2, NAV1, USP25, MECP2, KCNK2, HMMR, ATF7-NPFF, SCLT1,
ZNF551, HS3ST3B1, RAD23B, SF3B2, NCKAP1, MCMBP, H3C4, UQCC4, FAM156B, DDX21, EDC4, CTCF, ZNF839, KIAA1549L, ANKLE2, TOP2A, HLTF, KBTBD4, MCM7, PDXP, DHX16, TMEM183A, MRPS14, ZBTB38, STARD13,
ATXN1L, STIP1, ARHGAP33, LHPP, ARHGEF7, SIN3B, STAMBPL1, FKBP15, ZNF562, SDHAF3, RRM1, OXSR1, TMSB15B, NUMB, GUSBP5, SLC43A3, EML4, TLN2, GATAD2B, CHAF1A, POLE3, RANBP3, SLC30A6, ITSN1, MRPL18,
SAAL1, PIK3CA, PCNA, CEP72, CASP8, DPM2, ARL16, UTRN, SSH2, WHRN, ZNF254, NOL9, NOC4L, AFAP1, PTPRJ, RAP2C-AS1, SART3, TFAP2C, PSMG4, PHLPP2, DNMT1, MLLT1, AUNIP, KNSTRN, MIGA1,
ADRM1, TRAPPC12, PUM1, ARHGAP11A, RAB33B-AS1, SRGAP1, GNAI3, COPS7B, PTTG1, STXBP6, EIPR1, ZNF207, MTAP, ELAC2, ARFGAP2, TBC1D5, PRPSAP1, GON7, PACC1, DDAH1, ORC6, RNVU1-22, KLHDC3, PPM1G, RGMB-AS1,
LAS1L, TYW1, PPP1R35, LIN9, HROB, PHF2, TCERG1, TNRC6A, FRMD3, AFG2A, JUN, GBE1, NASP, AGO2, ZNF609, CAVIN1, RFWD3, DDX20, ARHGEF12, IMP4, MIR933, STIM2, DOCK2, MTFR2, DDX10,
DOLPP1, PPP3CA, DENND5B, HAUS2, STK3, FARSB, DENR, PIGN, NUP85, MYCBP2, UBE2E1, PITPNC1, HMGB3, H1-1, GRPEL1, PRKAR1B, KIAA0586, GMNN, YWHAG, POLQ, DOT1L, RNFT2, RRM2, NPHP4, APBB2,
HNRNPF, MAPK7, MRGBP, FOXRED1, DFFB, PPIL1, FANCG, EEIG2, SAMD4A, IMPA1, IGFLR1, SLC12A9-AS1, ABCF2, LCOR, RPF2, CEP192, SPTBN1, TEDC2, DYM, RELT, CENPE, CCDC136, SH2B2, HNRNPA0, ZNG1E,
USP24, SCAPER, WDHD1, PRKD3, MTX1, MRPL37, CAPZA1, C9orf43, ZNF559, CENPP, PSMB7, SASS6, TXLNGY, BUD13, ERH, RALBP1, CDK14, AMOTL1, HMGN2, PSMD1, SFXN2, CYC1, LRCH2, ZC3HC1, CEP170,
MED7, TP53, IER2, POLR1A, PABPN1, AFG1L, RNPS1, TRIM23, ATP2B1, CNOT3, LOC730101, ZFP91, TRMT61B, ZMYND19, SMIM7, CCBE1, PTER, TIMM8B, PHF13, SKIL, CWF19L1, TRIM37, MRPL39, BTN3A1, TUBA1C,
MTA2, METTL22, METTL2B, SLC7A11, ETV6, GEMIN2, NUP155, DCK, CD274, RASGRP3-AS1, NOSIP, SLCO3A1, PCDHGA9, GNL1, SMG5, NGF, CACYBP, DENND1A, AMIGO3, FAHD1, SRPK1, MCTP2, FBL, BMAL2, MYO5A,
VPS13D, PSMB5, ZNF576, SAMD3, PIMREG, GTF3C5, TENT4A, ESPL1, PABIR3, HASPIN, RUVBL2, AGTPBP1, AQR, WNK4, BRD4, ATPSCKMT, CNOT1, CYP26B1, PA2G4, EXOSC4, SMARCC2, LIMCH1, SNRPF, FBXL17, DNAJC17,
STRN, AP4E1, SMPD4, MAPRE1, SKA3, RNA5SP21, SASH1, TFB1M, ZNF107, ANAPC1, CEP135, TAOK1, HIVEP1, CAMTA1, MGAT5, H2BC13, STK35, TPRKB, SMARCA5, BCL7A, ZNF674-AS1, PPHLN1, RSU1, SPPL2B, CTIF,
UBXN4, FUS, FASTK, CADM1, CTU2, ATG7, MAST2, PBX3, SFI1, LSAMP, CLSPN, SBF2, ZFAND3, SH3RF1, MMACHC, KIF14, TSPAN14, FAM111B, FOCAD, MCM5, DCAF6, NUP153-AS1, ANAPC5, DPF1, CCT6A,
CDCA7, STAG2-AS1, TPP2, AHCTF1, PCLAF, COMMD10, VCPKMT, POLA1, KPNA4, CHTF8, DOHH, MRPS7, SPC24, RNVU1-6, ZNF43, TOE1, GLOD4, BUB3, NCAPG2, ZNF655, TRAPPC2, H2AC7, BUB1, DDX11, IPO7,
ORC3, BCKDK, TSLIG1, TASOR2, WASHC4, RNF216, MYNN, TJP2, FAM86DP, USP13, REXO1, VGLL3, PSMC5, ZNRF1, FARS2, COL11A1, INTS13, GNS, POLD3, TNRC18, NSD3, LINC01204, NFIB, DDX23, GLS,
PEA15, RCC2, DOCK10, HSH2D, SMG7, EHMT1, SMARCAD1, ZHX1, VCL, KYNU, FAM168B, MTRFR, KIF22, ATG4A, PBLD, BRCC3, HNRNPM, SLC35A4, KIF24, POLN, TSR1, TMEM200B, PGGT1B, LARS2, SCML1,
PMF1-BGLAP, STAT1, BRMS1L, GAS2L3, DOP1A, ERC1, GATAD2A, FEN1, GSPT1, TLE4, KNOP1, KATNBL1, RB1, ZNF417, LSM14B, CHCHD3, EP400P1, MAZ, CTPS1, LRRCC1, PTPRG-AS1, TTC1, KRIT1, C16orf95-DT, SRRM2,
LMNB1, JPT1, RABL6, WDR76, MED1, H2AC6, TTLL4, CEBPZ, ZMYM2, MEOX2, OIP5-AS1, ADAMTS4, HSPE1, TOP6BL, MOXD1, ZNF684, UNG, H1-0, ATP11C, PPWD1, PGBD1, ANP32B, GASK1A, CEP290, GTF2A2,
MIR193BHG, SNX7, PTRH2, TFDP2, CDHR3, UQCC3, MED14, TTC32, AFG3L1P, UBASH3B, SMC3, GINS4, ZNG1C
